Organism: Homo sapiens
Source: Harmonizome dataset CMAP Signatures of Differentially Expressed Genes for Small Molecules
Set type: small molecule perturbation
Association: gene-small molecule associations by differential expression of gene following small molecule perturbation
Measurement: gene expression by microarray

Increased expression (99):
- AAMDC (adipogenesis associated Mth938 domain containing)
- ADH1B (alcohol dehydrogenase 1B (class I), beta polypeptide)
- AFF4 (ALF transcription elongation factor 4)
- AKT3 (AKT serine/threonine kinase 3)
- ARID3B (AT-rich interaction domain 3B)
- ATAT1 (alpha tubulin acetyltransferase 1)
- BORCS6 (BLOC-1 related complex subunit 6)
- BTF3P11 (basic transcription factor 3 pseudogene 11)
- C3orf18 (chromosome 3 open reading frame 18)
- CACNA2D2 (calcium voltage-gated channel auxiliary subunit alpha2delta 2)
- CD300C (CD300c molecule)
- CD52 (CD52 molecule)
- CD86 (CD86 molecule)
- CDHR2 (cadherin related family member 2)
- CFHR4 (complement factor H related 4)
- CGA (glycoprotein hormones, alpha polypeptide)
- COQ7 (coenzyme Q7, hydroxylase)
- CSHL1 (chorionic somatomammotropin hormone like 1)
- CUL3 (cullin 3)
- DDX28 (DEAD-box helicase 28)
- DGKG (diacylglycerol kinase gamma)
- EIF2S2 (eukaryotic translation initiation factor 2 subunit beta)
- EMC3 (ER membrane protein complex subunit 3)
- EPHX2 (epoxide hydrolase 2)
- FGB (fibrinogen beta chain)
- FGF18 (fibroblast growth factor 18)
- FLJ11292
- FSHB (follicle stimulating hormone subunit beta)
- FUT6 (fucosyltransferase 6)
- GFER (growth factor, augmenter of liver regeneration)
- GJB3 (gap junction protein beta 3)
- GK (glycerol kinase)
- GNAZ (G protein subunit alpha z)
- GNG7 (G protein subunit gamma 7)
- GRB10 (growth factor receptor bound protein 10)
- HCFC1 (host cell factor C1)
- HLA-DQB2 (major histocompatibility complex, class II, DQ beta 2)
- HUWE1 (HECT, UBA and WWE domain containing E3 ubiquitin protein ligase 1)
- IAPP (islet amyloid polypeptide)
- IFI35 (interferon induced protein 35)
- IL16 (interleukin 16)
- IL1R2 (interleukin 1 receptor type 2)
- KCNJ5 (potassium inwardly rectifying channel subfamily J member 5)
- KCNS1 (potassium voltage-gated channel modifier subfamily S member 1)
- KDM4C (lysine demethylase 4C)
- KMO (kynurenine 3-monooxygenase)
- LAMA2 (laminin subunit alpha 2)
- LIME1 (Lck interacting transmembrane adaptor 1)
- MAP3K13 (mitogen-activated protein kinase kinase kinase 13)
- MCPH1 (microcephalin 1)
- MDM2 (MDM2 proto-oncogene)
- MMP14 (matrix metallopeptidase 14)
- MMP3 (matrix metallopeptidase 3)
- MRPS12 (mitochondrial ribosomal protein S12)
- MS4A6A (membrane spanning 4-domains A6A)
- MUC4 (mucin 4, cell surface associated)
- MUC5AC (mucin 5AC, oligomeric mucus/gel-forming)
- MYL4 (myosin light chain 4)
- MYO9B (myosin IXB)
- NCKIPSD (NCK interacting protein with SH3 domain)
- NCR2 (natural cytotoxicity triggering receptor 2)
- NKX2-8 (NK2 homeobox 8)
- NOVA2 (NOVA alternative splicing regulator 2)
- NRF1 (nuclear respiratory factor 1)
- OPCML (opioid binding protein/cell adhesion molecule like)
- PAX9 (paired box 9)
- PDE3B (phosphodiesterase 3B)
- PDE4DIP (phosphodiesterase 4D interacting protein)
- PDE6B (phosphodiesterase 6B)
- PSD3 (pleckstrin and Sec7 domain containing 3)
- PTGDS (prostaglandin D2 synthase)
- PTGER3 (prostaglandin E receptor 3)
- RAB11B (RAB11B, member RAS oncogene family)
- RASAL2 (RAS protein activator like 2)
- RNF19B (ring finger protein 19B)
- RNF39 (ring finger protein 39)
- RPS4Y1 (ribosomal protein S4 Y-linked 1)
- S100A7 (S100 calcium binding protein A7)
- S100A8 (S100 calcium binding protein A8)
- S100A9 (S100 calcium binding protein A9)
- SCAPER (S-phase cyclin A associated protein in the ER)
- SH3BP2 (SH3 domain binding protein 2)
- SIRT5 (sirtuin 5)
- SLC35E2A (solute carrier family 35 member E2A (pseudogene))
- SP100 (SP100 nuclear body protein)
- SPTLC3 (serine palmitoyltransferase long chain base subunit 3)
- ST3GAL6 (ST3 beta-galactoside alpha-2,3-sialyltransferase 6)
- SUGP1 (SURP and G-patch domain containing 1)
- SULT1E1 (sulfotransferase family 1E member 1)
- TAPT1 (transmembrane anterior posterior transformation 1)
- TJAP1 (tight junction associated protein 1)
- TLR8 (toll like receptor 8)
- TMEM259 (transmembrane protein 259)
- TPMT (thiopurine S-methyltransferase)
- UBE2D4 (ubiquitin conjugating enzyme E2 D4)
- UBQLN4 (ubiquilin 4)
- ZNF37BP (zinc finger protein 37B, pseudogene)
- ZPR1P1 (ZPR1 pseudogene 1)
- ZXDB (zinc finger X-linked duplicated B)

Decreased expression (97):
- SLC67A1-AS (SLC67A1 antisense RNA)
- S100A4 (S100 calcium binding protein A4)
- TRMU (tRNA mitochondrial 2-thiouridylase)
- LIN7A (lin-7 cell polarity scaffold A)
- DGAT1 (diacylglycerol O-acyltransferase 1)
- POM121 (POM121 transmembrane nucleoporin)
- LRCH3 (leucine rich repeats and calponin homology domain containing 3)
- HYI (hydroxypyruvate isomerase (putative))
- KCNMB3 (potassium calcium-activated channel subfamily M regulatory beta subunit 3)
- TMEM254 (transmembrane protein 254)
- CRELD1 (CRELD disulfide isomerase 1)
- DEAF1 (DEAF1 transcription factor)
- EFHD2 (EF-hand domain family member D2)
- PRRG2 (proline rich and Gla domain 2)
- HLA-J (major histocompatibility complex, class I, J (pseudogene))
- SPRYD7 (SPRY domain containing 7)
- GTF2A1 (general transcription factor IIA subunit 1)
- RAB3D (RAB3D, member RAS oncogene family)
- ZNF574 (zinc finger protein 574)
- FADS2 (fatty acid desaturase 2)
- ARID3A (AT-rich interaction domain 3A)
- KCNF1 (potassium voltage-gated channel modifier subfamily F member 1)
- ADGRA3 (adhesion G protein-coupled receptor A3)
- GINS4 (GINS complex subunit 4)
- BCL11B (BCL11 transcription factor B)
- HPS4 (HPS4 biogenesis of lysosomal organelles complex 3 subunit 2)
- PTCD1 (pentatricopeptide repeat domain 1)
- CHRM3 (cholinergic receptor muscarinic 3)
- DYRK3 (dual specificity tyrosine phosphorylation regulated kinase 3)
- TIMM50 (translocase of inner mitochondrial membrane 50)
- EIF2S3 (eukaryotic translation initiation factor 2 subunit gamma)
- RHPN1-AS1 (RHPN1 antisense RNA 1)
- FZD2 (frizzled class receptor 2)
- CHPF (chondroitin polymerizing factor)
- LOC730101 (uncharacterized LOC730101)
- ZNF652 (zinc finger protein 652)
- SLC12A5 (solute carrier family 12 member 5)
- WFDC2 (WAP four-disulfide core domain 2)
- SLC16A10 (solute carrier family 16 member 10)
- CLCN5 (Cl-/H+ antiporter 5)
- ACSL4 (acyl-CoA synthetase long chain family member 4)
- RTL10 (retrotransposon Gag like 10)
- BCL9 (BCL9 transcription coactivator)
- EFNA3 (ephrin A3)
- ANO10 (anoctamin 10)
- APLP1 (amyloid beta precursor like protein 1)
- RRP9 (ribosomal RNA processing 9, U3 small nucleolar RNA binding protein)
- REM1 (RRAD and GEM like GTPase 1)
- LINS1 (lines homolog 1)
- C9orf40 (chromosome 9 open reading frame 40)
- TMUB2 (transmembrane and ubiquitin like domain containing 2)
- PGBD5 (piggyBac transposable element derived 5)
- ZNF428 (zinc finger protein 428)
- ATAD5 (ATPase family AAA domain containing 5)
- DENND4A (DENN domain containing 4A)
- GUSBP3 (GUSB pseudogene 3)
- KANSL1L (KAT8 regulatory NSL complex subunit 1 like)
- SCAI (suppressor of cancer cell invasion)
- CCDC85C (coiled-coil domain containing 85C)
- NBEAL2 (neurobeachin like 2)
- ARHGEF10L (Rho guanine nucleotide exchange factor 10 like)
- MBIP (MAP3K12 binding inhibitory protein 1)
- PHLPP1 (PH domain and leucine rich repeat protein phosphatase 1)
- TMEM121 (transmembrane protein 121)
- GMPR (guanosine monophosphate reductase)
- ATP8B2 (ATPase phospholipid transporting 8B2)
- SIK1 (salt inducible kinase 1)
- APBB3 (amyloid beta precursor protein binding family B member 3)
- ZBED1 (zinc finger BED-type containing 1)
- MAST3 (microtubule associated serine/threonine kinase 3)
- XK (X-linked Kx blood group antigen, Kell and VPS13A binding protein)
- ZNF430 (zinc finger protein 430)
- MVP (major vault protein)
- HIRA (histone cell cycle regulator)
- SAMD9 (sterile alpha motif domain containing 9)
- KLHL27 (kelch like family member 27)
- PPP1R3C (protein phosphatase 1 regulatory subunit 3C)
- SH2D4A (SH2 domain containing 4A)
- OLFML3 (olfactomedin like 3)
- PTPRU (protein tyrosine phosphatase receptor type U)
- TDRD1 (tudor domain containing 1)
- PRRG4 (proline rich and Gla domain 4)
- ERCC4 (ERCC excision repair 4, endonuclease catalytic subunit)
- MRNIP (MRN complex interacting protein)
- OPRPN (opiorphin prepropeptide)
- CIDEB (cell death inducing DFFA like effector b)
- TMEM212 (transmembrane protein 212)
- NME6 (NME/NM23 nucleoside diphosphate kinase 6)
- BFSP1 (beaded filament structural protein 1)
- THBS3 (thrombospondin 3)
- GLI3 (GLI family zinc finger 3)
- PDE8B (phosphodiesterase 8B)
- ARHGDIB (Rho GDP dissociation inhibitor beta)
- PRR14L (proline rich 14 like)
- HPN (hepsin)
- PDE12 (phosphodiesterase 12)
- CHKB (choline kinase beta)

Gene set: metrifonate-5989
